# Radotinib_LS 180

Organism: Homo sapiens
Source: Harmonizome dataset Tahoe Therapeutics Tahoe 100M Perturbation Atlas
Set type: drug perturbation
Association: gene-drug perturbation associations by differential expression of gene following drug perturbation
Measurement: gene expression by RNA-seq

Radotinib perturbation in LS 180 cell line (Tahoe Therapeutics)

Increased expression (100):
MUC6, KRT8, CD46, PKM, RNF145, PHLDA1, TNS4, VEGFA, FAT1, FTH1, POTEF, LDHA, RPL3, SLC2A1, NPM1, NDRG1, HSP90AB1, TXNIP, SOX9, MDM2, EEF2, ASPH, FOS, ENO1, HMGA1,
LMO7, TNFRSF10B, UBA6, TGFBR2, RPS4X, RNF43, RPS3, CCNL1, CNOT1, PTBP3, EREG, GOLGA4, VMP1, NUP58, ITPRID2, TPM3, MED13L, MKNK2, GPRC5A, FBXW7, ZFP36, TMBIM6, UBE2H, BRD2, PSME4,
FAM13A, DPY19L1, APLP2, ETNK1, ATP2B1, PCBP2, DNAJC5, UGCG, COPA, AREG, PPP1CB, CHD1, SREK1, EIF4G2, ZFP36L1, MAL2, MIER1, EPS8, PPFIBP1, RPS7, KIAA0040, DUSP4, VDR, GAREM1, PNN,
STRN3, RPL29, SETD5, USP6NL, NDFIP2, TPI1, RPS12, PLS1, JAG1, CCNC, CSNK1A1, TXNRD1, TFG, SLC35A3, SYNGAP1, RBCK1, DSCAM, CYB5R3, DDIT4, TSC22D1, TBK1, SLC7A11, CCDC6, RPL21, MTHFD2

Decreased expression (100):
NPSR1, ATP1B1, TPT1, CD55, PTMA, AHNAK, ALCAM, RPS6, NALF1, AGAP1, GAPDH, ACTG1, RPL34, RPLP1, PTPRK, RPL35A, PDE4D, TMSB10, MYO1E, PIGR, FHIT, HSP90B1, GCC2, GRIN2B, ANXA2,
S100A6, RPS8, AGR2, EPCAM, PATJ, SLC35F3, ERC2, RPS24, PITPNC1, GREB1L, FLNB, BCAT1, GMDS, IER3, MAML3, ANTXR2, TPM4, VCL, NFIA, DIAPH2, IMMP2L, RPS27A, RAD51B, APBB2, RPL7A,
LPP, ONECUT3, FRMD5, ZBTB20, HSPD1, RPS29, FAF1, CANX, PSD3, EHBP1, SERPINE2, CCSER1, RRBP1, GPHN, RIN2, RPL38, RPS6KA5, TFF1, KLF5, SOX4, CCND1, GTF2IRD1, RNF217, ABR, PPARG,
CUX1, SH3D19, PALLD, MTAP, SLCO3A1, SMYD3, DLGAP1, HMGB1, ITGA6, BACE2, PARP4, MTHFD1L, POF1B, MYH14, KPNB1, PTPRR, EZR, RPL8, RPS21, GNB1, MECOM, RPLP2, HSPA5, RPL13A, ZC3HAV1
